BRD-K92701606
Homo sapiens, Harmonizome dataset LINCS L1000 CMAP Chemical Perturbation Consensus Signatures

Set type: small molecule perturbation
Association: gene-small molecule associations by differential expression of gene following small molecule perturbation
Measurement: gene expression by L1000 assay

Increased expression (233):
CIAO3, EFHD1, NCKAP1L, PTPN6, RIMBP2, EFCAB14, PCLO, CRMP1, GDI2, PHF21A, LGALS9, TPK1, FAM32A, GMIP, PLCB4, SCN3B, SHTN1, KIAA0040, CREBL2, CHGA, CFDP1, QRSL1, CYP26B1, IL2RG, OLFM1,
MID1IP1, AGL, GPBP1L1, THRA, GRK3, TMEM50A, ORAI3, BEX1, LEPROTL1, HCFC1, DDX25, CTCF, OARD1, PDCD4, MTHFD2, CD68, SNAP91, PELI2, KLHL2, GHR, TBC1D5, RAPGEF3, GRIK2, TCAF1, SCGB2A2,
IFT70A, GPSM3, POU4F1, RCAN1, DIAPH2, TBL2, CLCN5, HCK, OR1F1, PEX2, MNT, PRSS21, TMEM176A, NOL4, PSG7, WFDC8, PCK1, CHMP7, YJU2B, EPB41L2, RBL2, TNFRSF1B, NID2, CYSLTR2, FGR,
CUL4B, POPDC3, ZNF862, MAGEH1, PPFIBP1, NOX1, AKAP12, SOCS2, DLL3, TERF2, GSR, MAPT, PRRG1, KMO, FAM13A, TRMT5, CNOT4, SLC2A3, PDE2A, ISYNA1, C14orf132, HK3, RPS11, ITGAM, MED12,
MMUT, SLC2A6, ZNF395, HAMP, USH1C, SEPHS1, SURF1, RIMS3, HNRNPH3, ARHGAP26, MMP12, HSPB3, HIPK2, PAK2, INSM1, TYW1, PPP2R3A, CBFA2T2, CHST15, KHDRBS3, NSG2, YBX2, PTPN18, TSN, SYT1,
DOP1B, C3AR1, LYVE1, UBE2D3, MAGEL2, PIM1, DNAL4, TMEM168, TCL1A, HTR1E, JARID2, PEF1, WNT5A, SULT1A1, ZDHHC17, NPTXR, TBXAS1, AKAP9, ACKR3, AP2B1, GRK6, TBC1D8B, SLC6A2, DAXX, AP1G1,
PALM, ACD, PPP1R1A, DCUN1D2, TMEM248, SGCG, KARS1, SCGB1D2, MMP19, PCGF2, USP11, GSE1, TRIM38, HDAC1, MAP4K1, JUNB, DAB2, PPP1R10, TNFRSF14, HNRNPC, PSEN1, RAB27B, CD37, GLG1, WSB2,
SAFB, DGLUCY, UCP2, ATP2A3, SIGIRR, GPR153, WWP2, CDK14, COL1A2, CD4, TULP4, PGRMC1, KHDRBS1, RBMX, FYN, TMEM176B, INA, SPTLC3, CNOT6, NCF2, TBXT, APBB1IP, CCNA1, SND1, CRNKL1,
WDR59, INSR, COG7, SEMA3C, PARD6A, LARP6, GLUD1, DPH5, LUC7L2, CCDC90B, IGFBP5, TDRD12, GFI1, SV2B, CPT1A, ERC2, CHST1, HSD11B2, AHCY, LUC7L, AARS1, TNPO3, CCDC7, RAI2, NDP,
ZBTB22, ARHGAP45, DIP2C, RTF2, SPATA2L, ARHGAP4, SPSB1, MAP2K6

Decreased expression (466):
NKX2-1, ZBTB33, HOPX, FEZ1, TBX4, TIMM22, GPR135, AVP, XCR1, FN3K, ARHGEF26, LIM2, MOS, YIF1B, ACTR5, ICAM4, EPHX3, SAA3P, CDH7, GIPR, PDX1, EMILIN1, PLEKHH3, PGC, GALR2,
FSCN2, ARPC5L, RXFP3, UPK2, HMBS, RAVER2, H4C7, GFI1B, FFAR3, H2BC13, GPR25, REXO2, MTERF3, DDO, ZNF362, SMTN, OR2F2, PCDHA6, TSPO2, INAVA, ITGA7, LFNG, DGKE, FAM110D, SOD3,
CT62, NYX, FOXL1, ZNF211, TDRKH, FNDC8, PITPNM3, QPCTL, TMEM158, TNFRSF21, FOXC2, HIC1, CADM1, SHH, IVL, RPL38, FOXD3, NIN, UPK1A, MRPL36, COL4A2, UPK3A, IL4, SFTPB, ECE2,
AQP4, OR2J3, EMC6, PSME4, MAST4, NPEPL1, GALR3, PRIM1, SUV39H2, LY6D, RPL7A, MAP4K5, MPIG6B, RAB40AL, CHRNE, HAPLN2, PCDHB3, ANGPT1, PF4V1, CRYAA, REXO4, CALML3, PDLIM4, ADGRG1, PCDHGC3,
OTOR, YWHAH-AS1, KLF1, HCRTR1, LOC283683, PAPOLB, MRPL41, TIAM2, NINJ2, HAUS6, NUFIP1, EXTL1, DNAAF8, CXCR1, EML3, BMP8B, MN1, PARD6B, GIPC1, CFAP46, PHLDB1, IFNW1, PGM5, ZNF750, OMP,
CCDC88C, SCNN1D, BPESC1, KPNA1, UCP1, RHOBTB2, CTNND2, FOXK2, FCGR1A, MROH9, ENTR1, MLLT3, MLNR, PCDHB11, LRRC20, MAPK4, CLCA3P, PPP1R2C, SHCBP1, NOP10, WDHD1, AQP3, PRKD3, HTR4, C3orf36,
PDE1B, POLR3G, PDE4C, STAP2, SCN7A, TZMP1, PIK3C2A, H1-3, WNT6, KANK1, ELN, KIFC3, AANAT, OPLAH, ZNF711, TIPIN, SLC6A14, CRYBA1, MANF, C11orf21, TCF15, CEP152, TYRO3, SMURF2, CYP2A13,
TXNDC15, GNRH1, CRLF1, SYTL2, VPS35, ADGB, CHD1L, EVPL, PRKCG, DTX3, GYPA, SCGB1A1, VGLL1, PTTG2, ROCK2, MAGEC3, ZNF576, ST14, CCT4, ZNF157, CHST10, KANSL1L, LPIN1, ACSS3, GRIN2D,
LMTK1, TMEM147, PRDX2, CTAGE11P, FKRP, MAPKBP1, TNFRSF25, NAALADL1, PPY, EXOC6B, CATSPERG, ZSWIM1, MPZL2, TSSK1B, CCL25, COG2, APOL5, CCDC57, RAD21L1, NTN1, BMP7, GLP2R, IFNA8, TACO1, MGAT5,
PCDHGA3, ZBTB6, ATOX1, P2RY1, PLXNA2, NGDN, SFTPD, SYCE1L, H3-4, CTSE, DENND1B, PPY2P, CTRB2, FAM30A, GPR162, KIAA1549L, H3C1, KNL1, DISC1, DIXDC1, FKBP11, ANGPT4, NLGN3, DNAAF2, VEGFB,
CD9, NT5DC2, PRMT8, ACSBG1, KLF3-AS1, TSKS, GFRA3, PYGO1, KCNAB3, DENND1A, NLRP3, DUS1L, GBX1, MVD, NOS1, S100A10, MTMR12, CHRNA5, TRAF2, PCDH7, IMPG1, TMPRSS15, H3-3B, PCDHB8, NKX3-2,
SSNA1, CLDN6, PPP1R37, MALL, OR10H2, ATP5F1A, PROM1, ZNF609, DDI2, TEF, TAL1, NRL, MRPL46, IFT57, CELA2B, ORC1, CCDC82, FAM90A1, TAS2R7, USP19, GPR87, H2AC8, NDUFAF7, ZDHHC18, FAM120C,
NKX2-5, LOXL3, PTH, GPR31, FLAD1, MCHR1, TNFRSF12A, ADAMTSL2, PPCDC, ZNF37BP, HTR3B, RRP15, FOXF2, KRT37, ADAM30, FOXD2, CDK17, TPH1, MRPS30, TUBD1, SSR4, TARBP1, JMJD4, THUMPD2, ADAM2,
LAD1, CDC42EP1, GPX7, VENTXP1, SPHK1, STAMBPL1, MMP2, BCL2L10, BRCA2, ACTL7A, VPS50, ARID4B, FOXE3, GPR50, IKBKG, RNF208, CTRL, GNRH2, CTNND1, CADM3-AS1, ARL5A, HMGA2, FGFBP1, SULT2B1, CHAT,
KRT6A, ZNHIT2, TSC22D2, MTNR1A, GRIK3, B2M, CDX4, PLXNB3, CDY1, UQCRQ, KLK12, CENPX, CD1E, RNASEH1, UTS2, CCNE2, PSPC1, GCHFR, TSPAN2, CAPN11, S100A14, RHOD, KRT84, HSPB7, ATAD5,
SOX21, SPRR3, NLGN4Y, GRK1, GSC2, CCDC70, CHST11, TBKBP1, HTR6, TPM1, LBX1, HNRNPA3P1, DMWD, TUBG1, TAF1A, C11orf68, SLC49A3, SLC38A12, MCAM, ROS1, RAB3GAP2, CHRM2, TMED3, PVT1, SHARPIN,
FAM135A, MPDZ, GALK1, DOT1L, SPINK2, TAS2R9, OPRK1, PCDHA5, GPALPP1, ETV2, CINP, SCNN1B, PEX13, MATN3, CLPX, TMEM35A, GJB3, GPR3, FKBP14, PIGB, EFR3A, GPR173, CABP2, POLQ, MC3R,
TM4SF1, UQCR10, FCF1, CLIC3, KRT33A, SPTBN4, CSPG4, CCT2, GCM2, HYDIN, ITGBL1, S1PR5, CTF1, SCTR, YOD1, RPLP1, OR1A2, SPRR1B, MINDY2, NAT9, TNFRSF17, SCRT1, SLC39A4, BAALC, APOBEC3B,
FAM215A, SPRR1A, CAVIN1, PRELID3A, HSPB6, HHLA2, ADM2, ZNF197, PLA2G5, LDHAL6B, CEBPA, UNC93A, AP4E1, GRIK1, KCNMB1, GJA5
